CPC013 ASC 24H-s1452-10.0
Homo sapiens, Enrichr library LINCS L1000 Chem Pert

Set type: genes differentially expressed after treatment with a drug or compound
Resource: https://clue.io/

Up-regulated or higher (22):
BATF CDC20 CDK2 CIZ1 CLTA CPD CRISP3 DLGAP4 DSG2 DTL DTNB HMOX1 HUS1 NR0B1 NR0B2 NTRK2 PLCE1 PTK2B RPL39L SMC1A STK10 TM4SF1

Down-regulated or lower (33):
ACAP1 APOE APOOL ATXN2L CCDC15 CCL5 CCR9 CES3 CGREF1 COCH CYP1A1 DHRS7 DIAPH1 DKFZP547G183 DUSP3 EPB41L2 FMO2 H2BC11 HTR2C LDAH MTCL1 MYL9 NOX5 NUP133 PMP22
PNLIPRP2 POU3F2 RBM6 RUVBL1 ZNF783 ZNF79 ZNHIT2 ZNHIT6
